Organism: Homo sapiens
Source: Enrichr library LINCS L1000 Chem Pert
Set type: genes differentially expressed after treatment with a drug or compound
Resource: https://clue.io/

Up-regulated or higher (48):
- LILRB3 (leukocyte immunoglobulin like receptor B3)
- KAT7 (lysine acetyltransferase 7)
- FOXM1 (forkhead box M1)
- EHBP1 (EH domain binding protein 1)
- DUSP26 (dual specificity phosphatase 26)
- SNHG20 (small nucleolar RNA host gene 20)
- DTNB (dystrobrevin beta)
- IDUA (alpha-L-iduronidase)
- PSORS1C2 (psoriasis susceptibility 1 candidate 2)
- CPD (carboxypeptidase D)
- CYP1A2 (cytochrome P450 family 1 subfamily A member 2)
- ALG12 (ALG12 alpha-1,6-mannosyltransferase)
- KHDRBS3 (KH RNA binding domain containing, signal transduction associated 3)
- NRG1 (neuregulin 1)
- AAGAB (alpha and gamma adaptin binding protein)
- PRY (PTPN13 like Y-linked)
- CYP2E1 (cytochrome P450 family 2 subfamily E member 1)
- ZKSCAN5 (zinc finger with KRAB and SCAN domains 5)
- NR0B1 (nuclear receptor subfamily 0 group B member 1)
- KHDRBS2 (KH RNA binding domain containing, signal transduction associated 2)
- TXNRD1 (thioredoxin reductase 1)
- ADA (adenosine deaminase)
- PRR5 (proline rich 5)
- IFNGR1 (interferon gamma receptor 1)
- ACTL7A (actin like 7A)
- ART3 (ADP-ribosyltransferase 3 (inactive))
- IL16 (interleukin 16)
- TJAP1 (tight junction associated protein 1)
- KNL1 (kinetochore scaffold 1)
- PLCE1 (phospholipase C epsilon 1)
- TDRD3 (tudor domain containing 3)
- CTBP2 (C-terminal binding protein 2)
- NR0B2 (nuclear receptor subfamily 0 group B member 2)
- ANKRA2 (ankyrin repeat family A member 2)
- NPHP4 (nephrocystin 4)
- PRPF4 (pre-mRNA splicing tri-snRNP complex factor PRPF4)
- HSPA1L (heat shock protein family A (Hsp70) member 1 like)
- GSAP (gamma-secretase activating protein)
- ABCA6 (ATP binding cassette subfamily A member 6)
- CEP68 (centrosomal protein 68)
- KLHL35 (kelch like family member 35)
- ENSA (endosulfine alpha)
- CLU (clusterin)
- NPHP1 (nephrocystin 1)
- SLC29A1 (solute carrier family 29 member 1 (Augustine blood group))
- MARS1 (methionyl-tRNA synthetase 1)
- MIA2 (MIA SH3 domain ER export factor 2)
- CLN8 (CLN8 transmembrane ER and ERGIC protein)

Down-regulated or lower (103):
- EPHB2 (EPH receptor B2)
- PIN1 (peptidylprolyl cis/trans isomerase, NIMA-interacting 1)
- DRD1 (dopamine receptor D1)
- CD84 (CD84 molecule)
- CASP10 (caspase 10)
- RSRP1 (arginine and serine rich protein 1)
- ABCC6 (ATP binding cassette subfamily C member 6)
- DSCR4 (Down syndrome critical region 4)
- GTF3C2 (general transcription factor IIIC subunit 2)
- NFE2L2 (NFE2 like bZIP transcription factor 2)
- MICALL1 (MICAL like 1)
- ADM (adrenomedullin)
- ANK1 (ankyrin 1)
- PRB1 (proline rich protein BstNI subfamily 1)
- ABCD1 (ATP binding cassette subfamily D member 1)
- HFE (homeostatic iron regulator)
- FKBP4 (FKBP prolyl isomerase 4)
- CROCCP2 (CROCC pseudogene 2)
- NUP93 (nucleoporin 93)
- ASH1L (ASH1 like histone lysine methyltransferase)
- EBF2 (EBF transcription factor 2)
- GH1 (growth hormone 1)
- RALA (RAS like proto-oncogene A)
- GYPB (glycophorin B (MNS blood group))
- COL1A1 (collagen type I alpha 1 chain)
- PRKACA (protein kinase cAMP-activated catalytic subunit alpha)
- RAB27A (RAB27A, member RAS oncogene family)
- TPD52L2 (TPD52 like 2)
- AP1S2 (adaptor related protein complex 1 subunit sigma 2)
- CCL5 (C-C motif chemokine ligand 5)
- PGRMC1 (progesterone receptor membrane component 1)
- ETS2 (ETS proto-oncogene 2, transcription factor)
- GP2 (glycoprotein 2)
- CEACAM1 (CEA cell adhesion molecule 1)
- FAM163A (family with sequence similarity 163 member A)
- FAM53B (family with sequence similarity 53 member B)
- H2BC8 (H2B clustered histone 8)
- HADHB (hydroxyacyl-CoA dehydrogenase trifunctional multienzyme complex subunit beta)
- COPS8 (COP9 signalosome subunit 8)
- GART (phosphoribosylglycinamide formyltransferase, phosphoribosylglycinamide synthetase, phosphoribosylaminoimidazole synthetase)
- APOC4 (apolipoprotein C4)
- HMGCR (3-hydroxy-3-methylglutaryl-CoA reductase)
- DOCK6 (dedicator of cytokinesis 6)
- DMP1 (dentin matrix acidic phosphoprotein 1)
- ATF7IP (activating transcription factor 7 interacting protein)
- RAI14 (retinoic acid induced 14)
- EHMT1 (euchromatic histone lysine methyltransferase 1)
- ASGR2 (asialoglycoprotein receptor 2)
- ALOXE3 (arachidonate epidermal lipoxygenase 3)
- FMO2 (flavin containing dimethylaniline monoxygenase 2)
- DLEC1 (DLEC1 cilia and flagella associated protein)
- CSTF1 (cleavage stimulation factor subunit 1)
- WASHC4 (WASH complex subunit 4)
- INPP1 (inositol polyphosphate-1-phosphatase)
- BRCA2 (BRCA2 DNA repair associated)
- CHI3L1 (chitinase 3 like 1)
- CAB39 (calcium binding protein 39)
- CDHR1 (cadherin related family member 1)
- HNRNPH2 (heterogeneous nuclear ribonucleoprotein H2)
- HADHA (hydroxyacyl-CoA dehydrogenase trifunctional multienzyme complex subunit alpha)
- CASP3 (caspase 3)
- CROCC (ciliary rootlet coiled-coil, rootletin)
- ZNF586 (zinc finger protein 586)
- FRZB (frizzled related protein)
- CEP83 (centrosomal protein 83)
- CDH6 (cadherin 6)
- PROM1 (prominin 1)
- ITGB3BP (integrin subunit beta 3 binding protein)
- CHD7 (chromodomain helicase DNA binding protein 7)
- BLVRA (biliverdin reductase A)
- CASP2 (caspase 2)
- CEP135 (centrosomal protein 135)
- DCAF11 (DDB1 and CUL4 associated factor 11)
- COASY (Coenzyme A synthase)
- CTNNA1 (catenin alpha 1)
- BTF3 (basic transcription factor 3)
- ARFGEF1 (ARF guanine nucleotide exchange factor 1)
- BRINP3 (BMP/retinoic acid inducible neural specific 3)
- UFM1 (ubiquitin fold modifier 1)
- RETREG2 (reticulophagy regulator family member 2)
- EBP (EBP cholestenol delta-isomerase)
- BTK (Bruton tyrosine kinase)
- ADSS2 (adenylosuccinate synthase 2)
- BACE2 (beta-secretase 2)
- ERAP1 (endoplasmic reticulum aminopeptidase 1)
- KHDC4 (KH domain containing 4, pre-mRNA splicing factor)
- RBM15B (RNA binding motif protein 15B)
- DBP (D-box binding PAR bZIP transcription factor)
- AQP1 (aquaporin 1 (Colton blood group))
- CCDC25 (coiled-coil domain containing 25)
- CDK2 (cyclin dependent kinase 2)
- PSME2 (proteasome activator subunit 2)
- LSR (lipolysis stimulated lipoprotein receptor)
- ACAT2 (acetyl-CoA acetyltransferase 2)
- RXYLT1 (ribitol xylosyltransferase 1)
- APOD (apolipoprotein D)
- WIPI1 (WD repeat domain, phosphoinositide interacting 1)
- AKAP7 (A-kinase anchoring protein 7)
- PGAP4 (post-GPI attachment to proteins GalNAc transferase 4)
- CALCRL (calcitonin receptor like receptor)
- CXCR3 (C-X-C motif chemokine receptor 3)
- CNOT4 (CCR4-NOT transcription complex subunit 4)
- H2BC5 (H2B clustered histone 5)

Gene list: CPD001 MCF7 24H-erythromycin-10.0
